# Nimetazepam

Organism: Homo sapiens
Source: Enrichr library LINCS L1000 Chem Pert Consensus Sigs
Set type: genes differentially expressed after treatment with a drug or compound
Resource: https://maayanlab.cloud/sigcom-lincs/#/Download

Up-regulated or higher (248):
ABHD14A, ACKR3, ACLY, ACO2, ADAM12, ADD2, ADIRF, AHCY, AIM2, AKR1B1, AKR1C1, ALDH1A2, ALDOA, APEH, ARID5B, ASS1, AZIN1, BCAM, BEX1, BMI1, BMP2, BTG3, C2, C3, CASP1,
CAV1, CCN2, CCNG1, CCRL2, CD248, CD38, CD40, CD46, CD55, CD69, CD83, CDC20, CDH11, CDH17, CDHR5, CDK4, CDKN1B, CHAC1, CHGB, CLCA1, CLEC2B, CLGN, COL10A1, COL5A1, COLEC12,
CPE, CRABP1, CRABP2, CRISPLD2, CRMP1, CTSK, CXADR, CXCL1, CXCL12, CXCL13, CXCL14, CXCL3, CXCL5, CXCL6, CXCL8, CYBA, CYFIP2, DALRD3, DEFA5, DEPTOR, DHRS11, DLG3, DNAJC12, DNAJC6, DOK5,
DSP, DUSP5, E2F2, EAF2, EDNRB, EFHD1, ESR1, FABP1, FABP4, FADS1, FCGBP, FEZ1, FKBP9, FOLR1, FST, GAL, GALNT14, GAS1, GAS6, GEM, GLG1, GRB7, GREM1, GSTZ1, GYG2,
HEBP1, HEPH, HNMT, HOXC6, HOXD1, HPRT1, HSD17B8, HSP90AA1, IER5, IFIT1, IFIT3, IGFBP2, IKZF1, IMPDH2, INHBB, ISG15, IVNS1ABP, JCHAIN, JUP, KLK10, KRT81, LAMC2, LAP3, LAPTM4B, LASP1,
LHFPL6, LYPD1, MAB21L2, MAMLD1, MARCKS, MCOLN1, MCUR1, METRN, MFAP4, MFAP5, MGST3, MISP, MMD, MMP10, MMP11, MRPS16, MUC16, MUC2, MX1, MXRA5, MYH10, MYO1B, NAT1, NEO1, NGRN,
NIF3L1, NOLC1, NREP, NTS, OAS1, OAT, ODC1, OXA1L, P4HTM, PABPC4, PAK1, PCK1, PDE2A, PDGFD, PEG10, PFKM, PI3, PLAT, PLAU, PLCB3, PLS1, PLXNA1, POLG2, POP5, POU2AF1,
PPP1R14B, PRDX2, PRDX4, PSAT1, PTPRK, PXDN, RAB5C, RARRES2, RCAN1, RECK, REG1A, RETSAT, RGS16, RHOF, RHOH, RPS6KA1, RSAD2, SCAND1, SCG3, SCGB1D2, SCGB2A2, SCLY, SELENBP1, SELENOP, SERPINB9,
SEZ6L2, SFRP1, SI, SKP1, SLC30A1, SLC39A4, SLC6A14, SLIT3, SPAG9, SPON2, SST, ST6GAL1, ST6GALNAC5, SUMO3, SWAP70, TCIM, TFAP2C, TFF1, TFF3, THY1, TM4SF20, TM4SF4, TMEM126B, TMEM97, TNC,
TNFAIP6, TNFRSF10B, TOB1, TOX3, TP53I3, TRIB2, TSPAN3, TSPAN4, TSPAN7, TST, TUBB2A, TXLNA, TXNIP, UBR7, VAT1, VCAM1, VIL1, VPREB3, VPS37B, WASF3, WT1, XPO7, ZFP36L2

Down-regulated or lower (248):
ACSL1, ACTA1, ACTC1, ACTN2, ADAMTSL3, ADGRL2, ALDH1A1, ANO3, AQP3, AQP9, ARHGAP6, ARPP19, ATP1A2, AZGP1, BTBD3, CALML5, CANT1, CAP2, CAPNS1, CASD1, CASQ2, CCDC91, CCSER2, CDK19, CDS1,
CENPU, CHI3L1, CHIC2, CKB, CKM, CLIC3, CLMN, COBLL1, COL3A1, COL9A3, COX6B1, COX7A1, COXFA4L2, CSRP3, CST3, CSTA, CUX1, CYBB, DENND5A, DES, DGKZ, DHRS2, DIO2, DIRAS3, DLK1,
DMD, DNM3, DPYSL3, DUOX1, DYNLL1, EDEM1, EFHC1, EFHC2, EIF1AY, ELOVL4, EML1, EML3, EMP3, ENC1, EPHA3, EPN2, ETNK1, EVI5, EXPH5, FABP7, FBN2, FCER1A, FGFR3, FHL1, FLG,
FLRT3, FN1, FRY, GGH, GNAS, GOLGA8A, GPM6A, GRB14, GYG1, HBB, HDDC2, HOPX, HSD11B1, HSPB7, HSPB8, IDS, IFITM3, IL6ST, IMPA2, ITGA5, ITPR1, JCAD, KCNAB1, KCND3, KDM5D,
KIF20A, KLHDC10, KLHL41, KLK2, KLK3, LDB3, LGALS1, LGR5, LIMCH1, LRRC17, LRRC41, LTF, LYZ, MANSC1, MAOA, MAOB, MAPK1, MARCO, MB, ME1, MELK, MFAP3L, MICAL2, MMP7, MPZL2,
MRPS35, MSMB, MTCL1, MYBPC1, MYH11, MYH2, MYH3, MYL1, MYL2, MYOM1, MYOT, MYOZ2, NBEAL2, NDUFS4, NEBL, NFATC3, NME5, NOSIP, NOTCH2, NPTX2, NR1H2, NRGN, NRIP3, NRN1, NSDHL,
NUDT9, NUP85, PALMD, PCOLCE2, PCP4, PCSK6, PDE4DIP, PDLIM3, PDLIM5, PIEZO2, PKIG, PLA1A, PLA2G2A, PLBD1, PLCB1, PLEKHA5, PLN, POLR2I, PPP3CA, PRAME, PRKCZ, PSMB8, PSMD8, PTPRE, PTPRM,
PYROXD1, QKI, QSOX1, RAB4A, RBM48, REEP1, RNF128, RPA3, RPS4Y1, RTN1, RXRA, S100A11, S100A8, S100P, SCNN1A, SCRG1, SECISBP2L, SEMA3C, SERINC5, SERPINA1, SERPINA3, SFTPA2, SH3BGR, SIDT2, SIK3,
SLC47A1, SLC4A4, SLN, SMPDL3A, SMPX, SOBP, SORBS1, SORBS2, SOX11, SPAG1, SPOCK1, SRPK2, SYNM, TACSTD2, TAGLN2, TARP, TBCB, TF, TGM2, THEMIS2, TIMP1, TLR4, TM9SF3, TMEM165, TMEM45A,
TNNC1, TNNC2, TNNI1, TNNI2, TNNT1, TPM2, TPM3, TPPP3, TSPYL5, TTN, TXNL4A, TYROBP, USP13, WDR7, WFDC1, WIF1, WNT5A, WWC2, WWTR1, YAP1, ZDHHC11, ZIC1, ZNF432
